Experiment: PGR KO MOUSE GSE39920 CREEDSID GENE 3080 UP
Species: Mus musculus (genes given as human orthologs)
Database: ChEA3 benchmark signatures
Content: genes that go up after a single transcription factor is knocked out, knocked down or overexpressed (GEO study)

Genes (313):
CDC42EP4, TKT, DBI, LATS2, CNDP2, ZRANB2, THRSP, ING1, BCAT1, PRPF6, VASP, PTPRF, THRAP3, CLEC3B, PUM2, CD47, MYL12B, IGKC, IFITM3, ICE1, MAPK14, RRBP1, SP1, TIMP3, MTARC2,
HTRA1, SMAD1, FGFR2, NCKAP1, SRRT, EIF3D, ALDOA, RPS5, GSN, CYP2E1, PLAT, TSPAN4, SSRP1, MPC2, RBP4, SRSF2, ID3, MBNL1, HMGB1, RERE, NFIX, CFH, IGFBP6, TMEM123, LY6E,
RPL13, TCF4, ZFP36L1, XBP1, SCARB1, H3-3B, ACTN4, TRIM28, FMO1, TXNIP, DYNC1H1, CFD, ACLY, PIGR, RARRES2, IGKJ1, MARCHF7, PCDHGA10, EIF1, PTTG1IP, RPS3, MED24, GSTZ1, ZFP36L2, U2AF2,
EEF2, FBLN1, IGLC2, DCTN1, RELA, CHTOP, SLC25A39, DNAAF10, DLX5, XDH, CYB5B, NISCH, CSAD, FXYD3, PNRC1, UBC, ANAPC5, APP, RNASE4, EPC1, SREBF1, MAP1LC3B, CLPTM1, ARF1, ARMC10,
NR1D2, CLDN5, COG6, ADCY6, ETS2, PFN1, ELOVL5, OGT, CD74, NUCLEOLIN, VPS28, GABARAPL1, DCN, IRAG1, TIMM23, CAB39, DIO2, GABARAP, ANGPTL2, EPHX1, RMND5A, SRSF5, ALDH1A1, CDH16, TUBA1B,
PCNA, MAGED1, GATM, TNXB, MARK2, RIN2, AMPD3, SPRED2, RPL8, TACSTD2, GTF2I, PLTP, ABCA1, LBP, GPAM, PDHA1, CIRBP, RPL18, GDF10, NCOR2, ADIPOQ, H1-0, PNRC2, STARD10, ID1,
ITM2B, COX7A2L, ENPP2, MCM5, MACF1, CHD4, NBL1, RPL36, FTH1, SLC1A5, GJA1, C3, SPPL3, F11R, PDXK, PCBP2, SBDS, PPP2R5A, ARL4C, CD24, RNF149, ZMYND11, LIPE, CUL1, REV3L,
GNAI2, NR1I4, FNDC1, AKIRIN2, CTSL, RAC1, PDGFA, TEF, NAPA, AEBP1, APOE, PRNP, EIF3G, MECP2, CXCL14, CCND1, IL10RB, LTF, LDHA, CHCHD10, RABAC1, H6PD, ARHGDIA, TMEM43, HSD17B11,
ARL2BP, GALNT2, TUBB6, GAS6, UNC50, CEBPB, ACSL1, RNF10, MFGE8, DDX5, HSPA9, MGP, MKNK2, EFNB2, CADM1, GAA, ITM2C, SLC3A2, IGHM, PIK3R1, F3, RPL19, LRRC58, RETN, CD164,
ANP32B, ATP11A, PRPF8, NRP1, H2AC6, JCHAIN, KRT19, HDGF, DNAJC10, SAT1, CTSF, MID1IP1, CSNK1G2, TPI1, CAVIN2, DDX17, TNPO2, SERPING1, ID2, EIF5, CIC, KLF9, CDC42, GDPD3, SFXN1,
DAZAP2, GSK3A, SLC27A1, MTCH1, EYA2, HP, LSP1, NFE2L2, APLP2, FKBP4, SLC44A2, ATF5, MAPK3, GRINA, CD99, EMP1, INMT, DDX39B, FASN, XPR1, UBL3, TGFBI, PTPRS, SLC25A19, PSAT1,
LMNA, FAM107B, PCK1, PKP4, LRP1, EEF1D, RPL28, WFDC2, PTBP3, PTP4A1, TSPAN8, ME1, PRDX1, APCDD1, CIDEC, SKP1, THY1, S100A11, PERP, NUMA1, CLCA3P, ECH1, GJB2, EHMT2, SLC25A1,
PPP1CC, ANXA11, AHNAK, PCBP1, HSPA5, SMNDC1, PRSS23, LPL, HNRNPH1, PABPN1, CCNL2, ANPEP, FN1
